# MGS109 Murine diaphragm age14d mdx v ctl PMID 14681298

Organism: Mus musculus
Source: Enrichr library SysMyo Muscle Gene Sets
Set type: genes differentially expressed in disease samples or models against controls
Resource: http://sys-myo.rhcloud.com/

Down-regulated or lower (4):
- Plac9 (placenta specific 9)
- AC151712.4
- Tmem181a (transmembrane protein 181A)
- Dmd (dystrophin, muscular dystrophy)

Study: PMID:14681298
